Gene list: Atazanavir (sulfate)_HS-578T
Species: Homo sapiens
Database: Harmonizome dataset Tahoe Therapeutics Tahoe 100M Perturbation Atlas
Description: Atazanavir (sulfate) perturbation in HS-578T cell line (Tahoe Therapeutics)
Set type: drug perturbation
Association: gene-drug perturbation associations by differential expression of gene following drug perturbation
Measurement: gene expression by RNA-seq

Increased expression (100):
IGFBP3, MYH9, SERPINE1, NDRG1, PABPC1, VEGFA, GOLGA4, SQLE, HIVEP2, ATP13A3, TRIO, ARRDC3, RASA2, MT2A, ADAM17, SPAG9, JARID2, MRTFA, STC1, TMEM165, MSN, P4HB, CCNL1, ESYT2, MYO9B,
HNRNPA1, KMT2E, UBA6, RICTOR, CBFA2T2, VMP1, SETD5, RABGEF1, CADM1, MMAB, PGM3, SRP54, TNIP1, EIF1, PSME4, PICALM, COPA, ITCH, TFG, NAV2, NOTCH2, UBR5, SMAD3, KMT2C, TSC22D2,
PPP1R15A, RERE, HIP1, CHD1, AKAP9, SOD2, ADM, RAB6A, MCL1, PTPN12, EEF1A1, CLINT1, ZNF292, ANKRD17, PPP6R3, ST3GAL1, COG5, FNDC3B, MARCHF6, CABIN1, TMF1, FMNL2, DIAPH1, BRD2, SFPQ,
MAP4K4, SUCO, WAC, GPR107, UBC, PDE8A, OPTN, MRPS6, UBE2H, RPL3, TBC1D23, GOLPH3, HIPK1, APLP2, WRN, FOXJ3, FAM107B, PPP1R18, ZNF451, AKAP13, DLG1, ARF4, CAPZA1, KDM6A, KTN1

Decreased expression (100):
HSPA5, TIMP3, FN1, COL1A1, PSD3, COL1A2, TPM4, CDH13, DPYD, ASPH, VIM, FBN1, ADAMTS6, ENO1, VCAN, PLOD2, TMSB10, TRPS1, NKAIN3, AHNAK, DCBLD2, TGFBI, ZBTB20, CANX, IER3,
EXT1, HMGA2, SEMA5A, LTBP1, GBE1, PDE4D, CALD1, HSP90B1, PRELID2, MAP1B, CNTN5, RBMS3, TMSB4X, ZFPM2, FOXP1, DST, NALF1, IL6ST, HMCN1, COL3A1, SLC39A14, LPP, GLIS3, PAPPA, PIEZO2,
LMAN1, STAT1, VCL, EBF1, TFPI, PARP14, RRBP1, TENM3, CAVIN1, NREP, NAV3, P4HA2, ALCAM, MAML2, PDE3A, ABI3BP, SERPINE2, ANXA2, OSMR, ATXN1, COL6A3, ACTG1, TPM1, IMMP2L, MAP4,
NAV1, ADAM12, SULF1, CAV1, PRSS23, NRP1, PXDN, COL5A1, RASAL2, NEK10, RIGI, ANTXR2, SAMD9, SRGAP1, MAGI2, RAD21, KCNQ5, PLCB1, SLC24A3, COL4A2, BBS9, EHBP1, YWHAZ, SORBS2, HDLBP
